Organism: Mus musculus
Source: KEA3, kinase perturbations GEO library
Content: genes that change after a single kinase is perturbed (GEO study)

Genes (272):
Trim16, Igkv6-23, Gzme, Oas3, Pdcd1, Perp, Cdh17, Ifitm10, Gsdme, AI844685, Ifitm3, Hk2, Mlkl, P4ha2, Ighg2b, Coch, Sp4, Tnfrsf8, Igkv8-30, Cd160, Dynlt5, Irf7, Nrros, Irf8, Maf,
Med12l, Ctsg, Chsy1, Basp1, Ifit1, Anxa3, Hba-a2, Rsad2, Alcam, Zfand4, Avil, 4930509E16Rik, A930012O16Rik, Exoc3l, Il24, Cd244a, Bmerb1, Stk32c, Capn2, Dennd11, Zbtb32, Rfx4, Mcpt8, Slc12a4, Tmem40,
Mx1, Oasl2, F2rl2, Prdm1, Serpinb9, Ugt1a10, Igkv15-103, Entpd1, Edem1, Gpr87, 2810416G20Rik, Ifit3, P2ry13, Sfmbt2, Noxred1, Hrc, H3c7, Slc4a10, Adss1, Fosl1, Abcb9, Rhoq, 4930519L02Rik, Hgfac, Dusp1,
Styk1, 3930401B19Rik, Itpripl2, Hbegf, Pdcd1lg2, H3c4, Jchain, Scin, Igkv9-120, Gfi1, Cd300lf, Bco1, Pxn, 9930012K11Rik, Isg15, BC021614, Epas1, Iglc2, Oit3, Oas1a, Adgrg3, Bex6, Ppp1r3b, Igsf23, Zcchc24,
Lpar6, D17H6S56E-5, Tgm2, Dixdc1, Mxd1, 9530053H05Rik, Ctsd, Gngt2, Myo10, Elmo2, Pmepa1, Aldh1b1, Afp, Arxes2, Miso1, Gzmg, Sh2d5, Mgat5, Chchd10, Gpd2, Cpeb4, Rnf128, Mpeg1, Lrrk1, Tmem106a,
Adam8, Rnd1, Ccr5, Gsn, Iigp1, H2-T24, Gm36723, Abi3, Fosl2, Slc16a6, Dok2, Zswim7, Gadd45g, Ccl4, Ptk2b, Id2, Lipg, C230098O21Rik, Slamf7, Herc6, Fmnl3, Trp53inp2, Rhob, Tnfrsf9, Rab20,
Acvrl1, Il12rb1, Jdp2, Parp12, Ifih1, Slfn10, Ddit4, Igkv6-25, Cysltr2, Fasl, Coro2a, Eif2ak3, Kdelr3, Gzmm, Rfc3, GM19773, Piwil2, Spp1, Gem, Pld4, Gbp6, Myrf, Mctp2, 6430571L13Rik, Slfn8,
Prf1, Acp3, Jarid2, Klhl30, Kmo, Cers6, Gns, Frmd4a, Stx7, Sord, Qpct, Itgav, Pak6, Cemip2, Pik3ap1, Vav3, Adora2b, Zbp1, Gzmd, Phlda1, Havcr2, Il10, BC035044, Cdkn1a, Cd68,
Hsd11b1, Plin2, Rgs16, Il18bp, Iglv1, Serpine2, Smim3, Ppp2r2c, Pdlim2, Cd38, Asb2, Cd200r4, Ifng, Nedd4, E430024C06RIK, Cd6, Speer1h, Bhlhe40, Ccl3, H2-Q10, Flt3l, Isg20, Cd69, Nedd9, Ifi44,
Ipo11, Fgr, Bank1, Galnt10, Khdc1a, Tspoap1, Tubb6, Apobec1, LOC433053, Mir22hg, Klrb1c, Gzmf, Gm10482, Egr1, 2310031A07Rik, Rab27b, Dusp14, Nab2, Copg2, Csprs, Plaat3, Tmem14a, Mlf1, Soat2, Sh2d2a,
Dapk2, Rtp4, Tuba8, Itgb2, Iglc3, Ighv1-72, Ca2, 1200015M12Rik, Ifi27, Bambi, Usp18, Sema7a, Rasl11b, Ifit2, P2ry14, Tbc1d2b, Mycn, Inpp5d, Kctd14, Prdx5, Glipr1, Spats2

Set: AKT1 DRUGINHIBITION MOUSE GSE26290 SAMPLE 1908
